# BRD-K32593492

Organism: Homo sapiens
Source: Harmonizome dataset LINCS L1000 CMAP Chemical Perturbation Consensus Signatures
Set type: small molecule perturbation
Association: gene-small molecule associations by differential expression of gene following small molecule perturbation
Measurement: gene expression by L1000 assay

Increased expression (14):
- CHN1 (chimerin 1)
- IDE (insulin degrading enzyme)
- ERAP1 (endoplasmic reticulum aminopeptidase 1)
- SLC6A8 (solute carrier family 6 member 8)
- COL15A1 (collagen type XV alpha 1 chain)
- RHD (Rh blood group D antigen)
- CIDEA (cell death inducing DFFA like effector a)
- DNASE1L2 (deoxyribonuclease 1 like 2)
- TST (thiosulfate sulfurtransferase)
- DNAJA3 (DnaJ heat shock protein family (Hsp40) member A3)
- OSTM1 (osteoclastogenesis associated transmembrane protein 1)
- HEPH (hephaestin)
- BCL2L14 (BCL2 like 14)
- RCL1 (RNA terminal phosphate cyclase like 1)

Decreased expression (20):
- NUP85 (nucleoporin 85)
- SIRT3 (sirtuin 3)
- JPT1 (Jupiter microtubule associated homolog 1)
- GGA3 (golgi associated, gamma adaptin ear containing, ARF binding protein 3)
- USP13 (ubiquitin specific peptidase 13)
- NFATC3 (nuclear factor of activated T cells 3)
- LLGL2 (LLGL scribble cell polarity complex component 2)
- PRPSAP1 (phosphoribosyl pyrophosphate synthetase associated protein 1)
- PRPF4 (pre-mRNA splicing tri-snRNP complex factor PRPF4)
- SPOCK2 (SPARC (osteonectin), cwcv and kazal like domains proteoglycan 2)
- NKX2-1 (NK2 homeobox 1)
- RYR1 (ryanodine receptor 1)
- PPP1R13B (protein phosphatase 1 regulatory subunit 13B)
- GRB2 (growth factor receptor bound protein 2)
- MRPL58 (mitochondrial ribosomal protein L58)
- CSRP3 (cysteine and glycine rich protein 3)
- LZTS3 (leucine zipper tumor suppressor family member 3)
- SUMO4 (small ubiquitin like modifier 4)
- BSPRY (B-box and SPRY domain containing)
- MRPS7 (mitochondrial ribosomal protein S7)
